Organism: Homo sapiens
Source: Harmonizome dataset NIBR DRUG-seq U2OS MoA Box Gene Expression Profiles
Set type: drug perturbation
Association: gene-drug perturbation associations by differential expression of gene following drug perturbation
Measurement: gene expression by RNA-seq

Increased expression (87):
- UBC (ubiquitin C)
- RPL18A (ribosomal protein L18a)
- C19orf33 (chromosome 19 open reading frame 33)
- COX8A (cytochrome c oxidase subunit 8A)
- RPS15 (ribosomal protein S15)
- LSM7 (LSM7 homolog, U6 small nuclear RNA and mRNA degradation associated)
- PHPT1 (phosphohistidine phosphatase 1)
- RPL18 (ribosomal protein L18)
- ATP6V0B (ATPase H+ transporting V0 subunit b)
- RPS9 (ribosomal protein S9)
- RPL28 (ribosomal protein L28)
- POLR2L (RNA polymerase II, I and III subunit L)
- MYL6 (myosin light chain 6)
- GUK1 (guanylate kinase 1)
- RABAC1 (Rab acceptor 1)
- NDUFB7 (NADH:ubiquinone oxidoreductase subunit B7)
- TNNI3 (troponin I3, cardiac type)
- LGALS1 (galectin 1)
- YIF1B (Yip1 interacting factor homolog B, membrane trafficking protein)
- KRT17 (keratin 17)
- RPS11 (ribosomal protein S11)
- MVP (major vault protein)
- RPL37A (ribosomal protein L37a)
- PSMC3 (proteasome 26S subunit, ATPase 3)
- SELENOM (selenoprotein M)
- NDUFA11 (NADH:ubiquinone oxidoreductase subunit A11)
- FAU (FAU ubiquitin like and ribosomal protein S30 fusion)
- GADD45GIP1 (GADD45G interacting protein 1)
- MICOS13 (mitochondrial contact site and cristae organizing system subunit 13)
- RPL36 (ribosomal protein L36)
- SSR4 (signal sequence receptor subunit 4)
- SCAND1 (SCAN domain containing 1)
- CST3 (cystatin C)
- COX5B (cytochrome c oxidase subunit 5B)
- C12orf57 (chromosome 12 open reading frame 57)
- NAA38 (N-alpha-acetyltransferase 38, NatC auxiliary subunit)
- TVP23B (trans-golgi network vesicle protein 23 homolog B)
- NAA10 (N-alpha-acetyltransferase 10, NatA catalytic subunit)
- UBB (ubiquitin B)
- UBE2C (ubiquitin conjugating enzyme E2 C)
- HSPB1 (heat shock protein family B (small) member 1)
- VPS28 (VPS28 subunit of ESCRT-I)
- UBA52 (ubiquitin A-52 residue ribosomal protein fusion product 1)
- CENPM (centromere protein M)
- RPS10 (ribosomal protein S10)
- MIEN1 (migration and invasion enhancer 1)
- SNRPB (small nuclear ribonucleoprotein polypeptides B and B1)
- UQCC3 (ubiquinol-cytochrome c reductase complex assembly factor 3)
- DMBT1 (deleted in malignant brain tumors 1)
- TIMP1 (TIMP metallopeptidase inhibitor 1)
- COX6B1 (cytochrome c oxidase subunit 6B1)
- TMEM9 (transmembrane protein 9)
- RBP1 (retinol binding protein 1)
- CSNK2B (casein kinase 2 beta)
- CALR (calreticulin)
- TMEM160 (transmembrane protein 160)
- TRIP6 (thyroid hormone receptor interactor 6)
- ATOX1 (antioxidant 1 copper chaperone)
- POLR2F (RNA polymerase II, I and III subunit F)
- MYL2 (myosin light chain 2)
- MRPL14 (mitochondrial ribosomal protein L14)
- NDUFS7 (NADH:ubiquinone oxidoreductase core subunit S7)
- GAPDH (glyceraldehyde-3-phosphate dehydrogenase)
- PUF60 (poly(U) binding splicing factor 60)
- SDC4 (syndecan 4)
- TECR (trans-2,3-enoyl-CoA reductase)
- UQCR11 (ubiquinol-cytochrome c reductase, complex III subunit XI)
- TIMM17B (translocase of inner mitochondrial membrane 17B)
- SEC61A1 (SEC61 translocon subunit alpha 1)
- PSMB3 (proteasome 20S subunit beta 3)
- ZNF555 (zinc finger protein 555)
- KIF22 (kinesin family member 22)
- RPS27 (ribosomal protein S27)
- NHP2 (NHP2 ribonucleoprotein)
- ECI1 (enoyl-CoA delta isomerase 1)
- ZNHIT1 (zinc finger HIT-type containing 1)
- HDAC5 (histone deacetylase 5)
- TAGLN (transgelin)
- CCDC167 (coiled-coil domain containing 167)
- RPS3 (ribosomal protein S3)
- ASL (argininosuccinate lyase)
- ROMO1 (reactive oxygen species modulator 1)
- NDUFB10 (NADH:ubiquinone oxidoreductase subunit B10)
- PEX16 (peroxisomal biogenesis factor 16)
- ENO3 (enolase 3)
- RPS29 (ribosomal protein S29)
- KRT18 (keratin 18)

Decreased expression (122):
CAV1, ZNF655, LSM5, NRBF2, NKX2-5, YBX3, APOBEC3F, ACO1, CCL3L1, FIP1L1, CGRRF1, TPT1, MNT, PRAG1, DNAJA4, AEN, NCOA3, CYLD, FTH1, ZNF518B, EIF1, PRELID3B, LSM12, BLOC1S4, NCAPD2,
SRPRA, SLAIN2, AACS, RBM17, RAB5IF, PCYOX1, ZNF783, LDHD, EEF1A1, LRRC37B, FHL2, NUP153, NTAN1, PTCD2, ZNF770, IKBIP, AMER1, FAM156B, RPS6, PCBP1, GGNBP2, GCLC, FBXO2, HENMT1, CPSF2,
ERVMER34-1, ERFE, CRTC1, SPG21, CCDC50, RNASE3, RPL3, TPM1, PREX1, CERK, MUS81, ZNF530, ZNF500, RIPK2, SF1, SSRP1, PFAS, MAP3K7, PKN1, TUBB6, COG2, AGFG1, ZNF12, HERC4, CTDP1,
CNDP2, TFG, SPOP, ELAVL1, SCHIP1, HMGN2, PPP1R15B, PIP4K2A, NOL11, DEPDC1B, TMEM59, GLYR1, FAR1, SETD3, NCKAP1, MAPRE2, ARPC1A, VPS4B, TCHP, DHX38, FEN1, RPAP3, WDR26, SALL2, MFSD1,
MARCKSL1, YWHAZ, INKA1, CREBL2, TEX2, NUSAP1, SPAG1, HPS6, NR1D2, DUSP14, MDC1, GCFC2, NDN, RIC8A, WNT5A, NEU3, KLF6, CSDE1, CNBP, PMAIP1, KIF23, RSAD1

Set: BE-85-CH49_10uM
Dose=10uM, 3-Bromopyruvic acid, HK2 inhibitor targeting HK2 (Novartis, 70684)
Link: https://pubchem.ncbi.nlm.nih.gov/compound/70684
